Imiquimod (maleate)_A498
Homo sapiens, Harmonizome dataset Tahoe Therapeutics Tahoe 100M Perturbation Atlas

Imiquimod (maleate) perturbation in A498 cell line (Tahoe Therapeutics)

Set type: drug perturbation
Association: gene-drug perturbation associations by differential expression of gene following drug perturbation
Measurement: gene expression by RNA-seq

Increased expression (100):
SERPINE1, NRIP1, CSF1, CXCL8, GLS2, NRP2, MYH9, FNDC3B, SMAD3, TOP2A, WAC, ANKRD33B, CRIM1, RUNX1, SPTBN1, ATP13A3, DENND2B, PALS2, OSBPL3, CADM1, ZFAND3, ZFP36L1, UGCG, SP3, AKT3,
EML4, RIPK2, NAMPT, ANLN, YWHAQ, ATP1B1, ABTB2, SBF2, RTN4, LRRFIP2, ADAM17, TFG, TRIO, PTBP3, USP3, ARL6IP1, PALM2AKAP2, NAV2, ADAM9, PLOD2, MSN, EPS8, P3H2, ABCA1, PTPRJ,
GPRC5A, DYRK1A, RHEB, MARCHF6, MDM2, ARHGAP26, SUCO, ANKRD10, CKAP5, ITCH, UBE2G1, PPP1CB, NR3C1, XPO1, HSP90AB1, HYCC2, KDM6A, RAB8B, ARRDC3, LUC7L2, PTK2, YWHAG, AKAP13, NFE2L2, BHLHE40,
KLF7, COG5, ABCC4, RNF145, CPEB2, USP12, ACO1, LYN, NPEPPS, UBA6, TNIP1, NCKAP1, TPM3, AVL9, ACSL4, ANKRD17, MYO10, MBNL1, PLPP3, DNAJB6, GRID1, GNA12, ARHGEF12, JAK1, YWHAZ

Decreased expression (100):
IGFBP3, FRMD4A, VIM, TMSB10, FTL, HSP90B1, ASPH, HSPA5, ZC3HAV1, HLA-B, SCD, CP, SPARC, RPS6, RPS8, RNF213, RIGI, RPL35A, B2M, HSPB1, CALR, GAPDH, TPT1, GLIS3, NDRG1,
RPL23, RPLP2, INTS6, ZBTB20, RPL26, P4HB, EIF1, KCNMA1, CTSD, RPL31, RPS19, RPL37A, SP100, HLA-C, IMMP2L, TSHZ2, ACTG1, EHBP1, PARP14, LMNA, MT2A, POTEF, ITGA3, ZSWIM6, IFI44L,
RRBP1, RPL28, CA12, RPS27A, PFN1, HM13, RPS13, PDIA3, RPL34, RPL8, HERC4, APOL1, CD44, ZCCHC7, RPS24, IFI16, CUX1, RPS21, TBCA, S100A11, RPS17, BICD1, RPL38, HLA-A, S100A6,
ARL4C, RPL19, MAP1B, EXOC4, ITPR1, UBAP2, IFITM3, MRPS6, RPL37, IFIH1, RABGEF1, TIMP2, PTH2R, RPLP1, MTDH, GOLGB1, CANX, IARS1, DGKI, KYNU, RPL9, ATRX, TPM1, RPL7A, SPDYA
